Organism: Mus musculus
Source: Enrichr library HDSigDB Mouse 2021
Set type: gene signatures collected for Huntington's disease research
Resource: https://www.hdinhd.org/

Genes (1628):
A2m, Abca1, Abca6, Abca9, Abcb9, Abcc9, Abcd1, Abcg1, Abi3bp, Ablim3, Acadl, Acan, Acap3, Accs, Ache, Acot1, Acot11, Acot12, Acox2, Acox3, Acsl1, Acta1, Actc1, Actn2, Acvr2a,
Acvrl1, Adam12, Adam19, Adam28, Adamts10, Adamts12, Adamts14, Adamts15, Adamts17, Adamts4, Adamts5, Adamts8, Adamts9, Adamtsl1, Adamtsl2, Adamtsl3, Adarb1, Adgra1, Adgrg2, Adgrl3, Adora1, Adprhl1, Adra1b, Aebp1, Afap1,
Afap1l1, Afap1l2, Agap2, Agl, Agmo, Agrn, Agtr2, Ahdc1, Ahnak, Ahnak2, Ahr, Ajap1, Ak1, Ak5, Akap13, Akap4, Akap7, Aknad1, Akt1, Akt2, Aldh1a2, Aldh1a3, Aldh1a7, Alk, Alkal2,
Alox5ap, Alpk2, Alpk3, Amigo1, Ampd1, Ampd3, Angpt1, Angpt2, Angptl1, Angptl2, Angptl4, Ankar, Ankfn1, Ankrd1, Ankrd13a, Ankrd44, Ankrd50, Ano1, Ano4, Anpep, Antxr1, Antxr2, Anxa1, Anxa11, Anxa2,
Anxa6, Aopep, Ap5s1, Apobec2, Apod, Aqp1, Arap2, Arfgef3, Arhgap1, Arhgap10, Arhgap15, Arhgap18, Arhgap23, Arhgap24, Arhgap26, Arhgap31, Arhgap4, Arhgap6, Arhgap9, Arhgef2, Arhgef3, Arhgef37, Arhgef40, Arhgef5, Arhgef6,
Armcx2, Armcx5, Armcx6, Arpp21, Arrb1, Arsi, Arsj, Asb12, Asb2, Asb4, Asb5, Asb8, Asic4, Asphd1, Aspn, Atf7, Atl3, Atoh8, Atp1b1, Atp2a1, Atp2b1, Atp2b4, Atp6v0a4, Atp6v0d2, Atp6v1b1,
Atp8b1, Atxn1, Avil, Avpr1a, Azin2, B2m, B3galt2, B3gnt9, B4galnt3, B4galt1, Bace1, Bach1, Bank1, Bche, Bcl2l1, Bcl9l, Bdkrb1, Bdnf, Bean1, Begain, Best3, Bhlhe40, Bicc1, Bicral, Bin1,
Blcap, Bmf, Bmp1, Bmp4, Bmp5, Bmper, Bmpr2, Bnc1, Boc, Bok, Boll, Bpifb4, Brinp2, Brinp3, Btrc, C1qtnf2, C1qtnf3, C1rl, C4b, Cables1, Cacna1c, Cacna1s, Cacna2d1, Cacna2d3, Cacna2d4,
Cacnb1, Cacng1, Cadm2, Calcoco1, Calcrl, Calhm2, Cap2, Capn1, Card19, Casp4, Casp8, Casp9, Casq2, Cass4, Casz1, Catsperh, Cav3, Cavin1, Cavin3, Cbfa2t3, Cbfb, Cbln2, Cbx6, Ccdc102a, Ccdc141,
Ccdc3, Ccdc32, Ccdc8, Ccdc89, Ccin, Cckar, Ccl2, Ccn4, Ccnd3, Ccng2, Cd101, Cd109, Cd151, Cd207, Cd248, Cd276, Cd34, Cd36, Cd3e, Cd44, Cd63, Cd81, Cdc25b, Cdc42ep1, Cdc42ep2,
Cdc42ep3, Cdcp1, Cdh11, Cdh12, Cdh13, Cdh15, Cdh18, Cdh19, Cdh23, Cdk14, Cdk6, Cdkn1c, Cdkn2a, Cdkn2b, Ceacam2, Cela2a, Celf2, Cep112, Cep295nl, Cep41, Cerkl, Cers3, Ces4a, Cfhr1, Cfhr4,
Cfl2, Cgas, Ch25h, Chd3, Chmp3, Chn2, Chodl, Chpf, Chpf2, Chrdl2, Chrm3, Chrna1, Chrnb1, Chrnd, Chrng, Chst1, Chst15, Chsy1, Cilp, Cimap3, Cited1, Cklf, Ckm, Ckmt2, Clcf1,
Clcn4, Clcn5, Clcnkb, Clec11a, Clec14a, Clec4f, Clk4, Clstn2, Cltb, Cmklr1, Cmtm1, Cmya5, Cngb3, Cntn3, Cntn6, Cobl, Col12a1, Col15a1, Col16a1, Col19a1, Col1a1, Col24a1, Col3a1, Col4a1, Col4a2,
Col5a1, Col5a2, Col6a1, Col6a2, Col6a3, Col6a6, Col8a1, Col9a2, Commd9, Copz2, Coq9, Coro1a, Coro6, Coro7, Cox17, Cox6a2, Coxfa4l2, Cpa1, Cpa6, Cpxm2, Cracd, Cracdl, Creb3l1, Creb5, Crim1,
Crip2, Crispld2, Crtam, Cryab, Crybg3, Csdc2, Csgalnact2, Csmd3, Cspg4, Csrnp1, Csrnp2, Csrp1, Ctdsp1, Ctsa, Ctso, Cuzd1, Cx3cr1, Cxcl13, Cxcl14, Cxcl16, Cxcr5, Cxxc5, Cyb561d1, Cyb5r1, Cybrd1,
Cyld, Cyp19a1, Cyp1b1, Cyp46a1, Cysltr1, Daam2, Dag1, Dbh, Dbn1, Dcaf6, Dchs2, Dcstamp, Dcx, Ddah1, Dennd2c, Depdc7, Deptor, Des, Dgcr6, Dgkb, Dhrs7c, Dipk2a, Disp1, Dkk2, Dkk3,
Dlc1, Dlg2, Dlk1, Dlx3, Dmd, Dmpk, Dnaja4, Dnajc3, Dnm3, Dock8, Dock9, Dok1, Dok3, Dok5, Dok6, Dok7, Dpp6, Dpt, Dpyd, Drc11l, Drc3, Dsel, Dsg4, Dtd2, Dtx3l,
Dusp10, Dusp13, Dusp2, Dysf, Ebf2, Echdc2, Ecm2, Ecrg4, Eda, Edn3, Efemp2, Efhd2, Egflam, Egfr, Egln3, Egr1, Egr2, Egr3, Ehd1, Ehd2, Eif4e2, Elapor1, Elf1, Elmo1, Elovl1,
Emcn, Emilin1, Emilin3, Emp2, Emp3, Eng, Eno3, Enox1, Enpp6, Entpd1, Entpd4, Epn1, Erc1, Errfi1, Esyt3, Eva1a, Evc, Evc2, Evi5l, Exoc7, Eya2, Eya4, F2rl2, Fabp3, Fabp4,
Faim2, Fam110a, Fam110b, Fam114a1, Fam174a, Fam174b, Fam20a, Fam20c, Fam217b, Fam241a, Fam3c, Fam43a, Fam78a, Fap, Far2, Farp2, Fas, Fate1, Fbln5, Fbn1, Fbp2, Fbxl22, Fbxl8, Fbxo25, Fbxo32,
Fbxw10, Fbxw7, Fcgrt, Fgf1, Fgf10, Fgf11, Fgf5, Fgf7, Fgfr4, Fibin, Filip1, Fitm1, Fkbp9, Flacc1, Flnc, Flrt2, Flt1, Fmnl3, Fmo3, Fmod, Fn1, Fndc1, Fndc3b, Fndc4, Fndc5,
Folr1, Fosl2, Foxd4, Foxo1, Fpr-rs7, Fpr3, Frat1, Frat2, Frk, Frmd3, Frmpd1, Frmpd4, Fry, Fscb, Fshr, Fstl5, Fzd4, Fzd8, Gab3, Gabpb2, Gabrr1, Gabrr2, Gadd45g, Gal3st1, Galns,
Galnt10, Galnt2, Garem1, Garnl3, Gas1, Gask1b, Gbp2b, Gbx1, Ggt5, Ggta1, Ghr, Gipc3, Git2, Gja5, Gjb2, Gjd2, Gjd4, Glipr2, Glis2, Glis3, Glmp, Glrx2, Glt8d2, Gmfg, Gna11,
Gnb3, Gng11, Gnl3l, Golga2, Gp1bb, Gpc1, Gpd1l, Gper1, Gpnmb, Gpr139, Gpr153, Gpr155, Gpr174, Gpr37, Gpr52, Gprc5c, Gprin3, Gpx7, Grem2, Grik1, Grik3, Grik4, Grin2c, Grin3a, Grn,
Gstm2, Gstm5, Gstm7, Gstt2, Gtf2h1, Gucy1a2, Gucy1b1, H6pd, Haao, Hcar1, Hcfc2, Hcn1, Hdac11, Hdlbp, Hectd2, Henmt1, Herpud1, Hes6, Hey1, Hey2, Heyl, Hif3a, Hip1, Hipk3, Hivep2,
Hjv, Hlx, Hmgcll1, Hmox2, Hnmt, Homer2, Hook2, Hrh1, Hsd3b7, Hsf4, Hspa12b, Hspb1, Hspb2, Hspb3, Hspb6, Hspb7, Hspg2, Htr2b, Htra1, Hymai, Iah1, Id1, Idnk, Idua, Iffo1,
Ifi35, Ifi44, Ifit2, Ifit3, Igdcc4, Igf2, Igf2r, Igfbp3, Igfbp5, Igfbp7, Igsf9b, Il10rb, Il17b, Il17ra, Il1r1, Il1rap, Il1rapl1, Il21r, Il2rg, Il34, Impg2, Inf2, Inka2, Inpp5k, Inppl1,
Insyn2a, Ints3, Ip6k3, Iqcn, Iqsec1, Irak3, Irf6, Irs1, Islr, Itga1, Itga10, Itga11, Itga3, Itga4, Itga5, Itga7, Itgb1bp2, Itgb3, Itgb6, Itgbl1, Itih5, Itm2a, Itm2b, Itm2c, Itpripl2,
Itsn2, Jag2, Jak1, Jam3, Jazf1, Jcad, Jph1, Jph2, Kank1, Kank2, Kansl1l, Kazald1, Kazn, Kcna2, Kcnb1, Kcnc4, Kcnd3, Kcng2, Kcng4, Kcnh1, Kcnh2, Kcnj3, Kcnma1, Kcnmb2, Kcnmb3,
Kcnn3, Kcns3, Kctd12, Kctd18, Kctd21, Kdr, Kera, Kif1a, Kif24, Kifc3, Kir3dl1, Klf10, Klf4, Klf5, Klhdc1, Klhdc10, Klhl2, Klhl21, Klhl30, Klhl31, Klhl38, Klhl40, Klhl41, Klrc1, Klrk1,
Kremen1, Kremen2, Krt39, Krt40, Krtap3-2, Ksr1, Ky, L1cam, Lad1, Lama2, Lama4, Lamb1, Lamb2, Lamc1, Lasp1, Layn, Lbx1, Ldb3, Ldlrad3, Ldlrad4, Lfng, Lgals1, Lgals2, Lgi2, Lgr6,
Lhfpl2, Lhx2, Limd1, Limk2, Lims2, Lmbrd2, Lmcd1, Lmna, Lmod3, Lnpep, Lnx1, Loxl1, Loxl2, Loxl3, Loxl4, Lpar4, Lratd1, Lrfn2, Lrfn5, Lrp1, Lrp5, Lrrc1, Lrrc39, Lrrd1, Lrrfip1,
Lrrk1, Lrrn1, Lrrn4cl, Lrrtm3, Lsp1, Ltbp2, Ltbp3, Ltbp4, Ltbr, Ltk, Lurap1l, Ly96, Lzts1, Macf1, Macir, Maf, Mafb, Maged2, Mamdc2, Mamld1, Mamstr, Man2b2, Map1a, Map1lc3a, Map3k7cl,
Map4k4, Map6d1, Mapk15, Mapk8ip1, Marchf1, Marchf3, Marchf4, Matn2, Mb, Mbd2, Mbp, Mc5r, Mcam, Mcoln1, Mcoln3, Mcu, Mdga1, Mdga2, Mef2c, Mef2d, Megf10, Meox1, Meox2, Mest, Met,
Mettl25, Mfap3l, Mfap4, Mfsd1, Mgat4c, Mgmt, Mgp, Mical1, Mical2, Mid2, Mideas, Minar1, Mir128-2, Mir133b, Mir138-1, Mir206, Mir22, Mir22hg, Mir23b, Mir503, Mir671, Mir675, Mir99a, Mitf, Mixl1,
Mkx, Mlip, Mmp13, Mmp14, Mmp16, Mmp2, Mmp9, Morc4, Mprip, Mpzl2, Mpzl3, Mr1, Mrap2, Mras, Mrgprd, Mroh6, Mroh7, Mroh9, Msc, Mstn, Mterf2, Mthfr, Mtss2, Mturn, Mtus1,
Musk, Mybpc1, Mybpc2, Mybph, Myd88, Myf5, Myh14, Myh3, Myh7b, Myh8, Myl1, Myl10, Myl12b, Myl4, Myl9, Mylk4, Mymk, Myo16, Myo18b, Myo1c, Myoc, Myod1, Myof, Myog, Myom1,
Myom3, Myorg, Myot, Myoz1, Myoz2, Mypn, Naaladl2, Nab2, Nagk, Nav1, Nav3, Ncam2, Ncdn, Nckap5l, Ncoa1, Ncor2, Ncs1, Ndrg2, Ndst4, Neb, Necab3, Negr1, Nek11, Nek6, Nek7,
Nell1, Nenf, Nexn, Nfasc, Nfatc1, Nfia, Nfib, Nfic, Nfix, Nfkb1, Ngfr, Niban1, Niban2, Nipal2, Nkain4, Nkiras2, Nlrc5, Nmi, Nmrk2, Nmur2, Nnmt, Notch3, Notum, Npas3, Npff,
Npnt, Npr2, Npr3, Nptn, Nptxr, Nr1d1, Nr3c1, Nr3c2, Nr4a2, Nrbp2, Nrip2, Nrk, Nt5c2, Nt5e, Ntn4, Ntng1, Ntrk1, Numbl, Nupr1, Nwd2, Nxph2, Nxph3, Nxph4, Nyap2, Oaf,
Oas2, Oas3, Ogg1, Ogn, Oit3, Olfm1, Olfml1, Olfml2a, Olfml2b, Olfml3, Omd, Opn5, Osr2, P2rx5, P2rx6, P2ry1, P2ry10, P3h2, P4ha2, P4hb, Pacs2, Pacsin1, Pag1, Palmd, Pamr1,
Papss1, Parm1, Parp9, Parva, Parvb, Parvg, Pax7, Pbxip1, Pcdh12, Pcdh17, Pcdh7, Pcdhb13, Pcdhb16, Pcdhb17, Pcdhb18, Pcdhb19, Pcdhb22, Pcdhb7, Pcolce, Pde3a, Pde4c, Pde4d, Pde4dip, Pde6b, Pde7b,
Pde8a, Pde8b, Pdgfa, Pdgfrl, Pdk2, Pdlim3, Pdlim4, Pdlim5, Pdp1, Pdzrn3, Pdzrn4, Peak1, Pear1, Pebp4, Peg10, Peg3, Pelo, Pex5l, Pgd, Pgm5, Phldb1, Phyhd1, Pi4kb, Pik3c2g, Pitpnm3,
Pitrm1, Pitx2, Pitx3, Pkdcc, Pkhd1, Pkia, Pknox2, Pla2g15, Pla2g4c, Pla2r1, Plac1, Plagl1, Plcd4, Plce1, Plcl1, Plcl2, Pld3, Plec, Plekha4, Plekha6, Plekhg2, Plekhh2, Plk2, Plod1, Plp2,
Plpp3, Plppr2, Plscr3, Plscr4, Plxdc1, Plxna2, Plxna4, Plxnb2, Pmepa1, Pmp22, Podn, Podnl1, Poglut3, Pold4, Pole4, Popdc1, Popdc2, Popdc3, Postn, Pou4f1, Pparg, Ppargc1b, Ppfia4, Ppic, Ppl,
Ppm1f, Ppp1r13b, Ppp1r14bl, Ppp1r18, Ppp1r9a, Ppp3ca, Ppp3cb, Ppp3r2, Pradc1, Prdm2, Prdm6, Prdm8, Prdx6, Prg2, Prickle2, Prickle4, Prkaca, Prkag3, Prkar1b, Prkch, Prkd1, Prlr, Prnp, Prok2, Prop1,
Prph, Prr16, Prrg3, Prss35, Prss53, Prune2, Psen2, Ptgds, Ptger4, Ptgfr, Ptgir, Ptgs1, Pthlh, Ptn, Ptpn21, Ptpn3, Pura, Purb, Pxdn, Pxk, Pxn, Pygm, Pygo2, Pyroxd1, Pyy,
Qtman, R3hdm2, Rab15, Rab17, Rab3il1, Rabggtb, Ralyl, Ranbp3l, Rap1b, Rap1gap, Rapgef1, Rapgef5, Rapsn, Rara, Rasd1, Rasd2, Rasgrp3, Rassf4, Rassf5, Rbck1, Rbfox1, Rbfox3, Rbm24, Rbms1, Rbms2,
Rbms3, Rdh10, Reck, Reep1, Rell1, Reln, Rep15, Reps2, Rergl, Ret, Retreg1, Rflnb, Rfx8, Rgcc, Rgmb, Rgr, Rgs2, Rgs21, Rgs7, Rhobtb2, Rhoc, Rims1, Rims3, Rims4, Rin2,
Riox2, Ripor1, Rmdn2, Rnasel, Rnf103, Rnf144b, Rnf212, Rnf217, Robo1, Rora, Rpl27a, Rtkn, Rtl3, Rtl8a, Rtn2, Rtn4rl2, Runx1, Runx1t1, Rusc2, Rxrg, Ryr1, Ryr2, Ryr3, S100a11, S100a4,
S100a6, S100b, Samd11, Samd5, Samd9l, Sash1, Scara5, Scarb2, Scgb2a2, Scn3b, Scn5a, Scn7a, Scn9a, Sct, Scx, Sdc2, Sdccag8, Sec16b, Sel1l3, Selenop, Selplg, Sema3a, Sema3b, Sema3c, Sema3d,
Sema3g, Sema6a, Sema6b, Sema6d, Septin11, Septin4, Septin5, Serinc2, Serpinf1, Serpinh1, Serpini1, Sertad3, Setd7, Sfxn3, Sgca, Sgcd, Sgce, Sgcg, Sgip1, Sgk1, Sgpp2, Sh3glb1, Sh3kbp1, Sh3pxd2a, Shb,
Shc1, Shd, Shisa2, Shisa6, Shisa9, Sirt2, Six2, Skp2, Sla, Slc12a5, Slc15a2, Slc15a3, Slc16a12, Slc17a7, Slc22a4, Slc24a3, Slc25a34, Slc25a45, Slc27a3, Slc2a9, Slc31a2, Slc38a10, Slc38a6, Slc39a13, Slc40a1,
Slc43a3, Slc44a3, Slc46a3, Slc66a2, Slc6a19, Slc7a7, Slc9a1, Slc9a9, Slf2, Slit3, Slitrk3, Slitrk4, Sln, Smad1, Smad9, Smarca2, Smarcd3, Smc2, Smc5, Smoc2, Smpd1, Smpdl3a, Smpx, Smtn, Smyd1,
Snai2, Snap29, Snapc2, Sncaip, Sned1, Sntb1, Sntg1, Sorbs1, Sorcs2, Sox6, Sox8, Sp100, Sp110, Sp140, Spaca6, Sparc, Spata22, Spata9, Spats2l, Speg, Spidr, Spon2, Sppl2b, Spr, Spry3,
Sptan1, Sptb, Sptlc3, Srgap1, Srl, Srpk3, Srpx, Srpx2, Ssbp4, Ssc5d, Ssh2, Ssh3, Sspn, Sstr2, St14, St3gal2, St3gal5, St7, St8sia5, Stac3, Stambpl1, Stard13, Stat2, Stat5a, Stat6,
Stc2, Steap1, Steap3, Steap4, Stim2, Sting1, Stk17b, Stk32c, Stum, Stx11, Sult1a1, Sun1, Sun2, Susd5, Susd6, Sv2b, Svep1, Svil, Syn2, Sync, Syne3, Synj2, Synpo2, Synpo2l, Sypl2,
Syt17, Syt4, Syt6, Syt7, Sytl2, Sytl3, Sytl5, Tafa3, Tagln2, Tapbpl, Tas1r1, Tbc1d13, Tbc1d2, Tbc1d24, Tbc1d2b, Tbc1d8, Tbkbp1, Tbx15, Tbx18, Tbxa2r, Tcaf2, Tcea3, Tcf19, Tcf21, Tcf4,
Tcf7l2, Tdo2, Tdrd1, Tead4, Tek, Tent5a, Tesl2, Tet2, Tex2, Tex36, Tfpi, Tg, Tgfb1i1, Tgfb3, Tgfbr2, Thbd, Thbs1, Thbs4, Thg1l, Thra, Thrb, Thsd1, Thsd4, Thsd7a, Thsd7b,
Thy1, Timp1, Timp2, Tle2, Tle5, Tll2, Tln1, Tln2, Tlr6, Tm4sf1, Tm6sf1, Tm6sf2, Tmcc2, Tmcc3, Tmco4, Tmeff2, Tmem108, Tmem117, Tmem119, Tmem120b, Tmem130, Tmem132c, Tmem132d, Tmem175, Tmem204,
Tmem220, Tmem26, Tmem38a, Tmem51, Tmem88, Tmod1, Tmprss15, Tmt1b, Tmtc1, Tmtc2, Tnc, Tnfaip2, Tnfaip8l3, Tnfrsf1a, Tnfsf12, Tnfsf13, Tnfsf4, Tnk2, Tnmd, Tnnc1, Tnnc2, Tnni1, Tnni2, Tnnt1, Tnnt2,
Tnnt3, Tns1, Tns2, Tnxb, Tom1l2, Tomm6, Tpbg, Tpm2, Tppp3, Trak2, Tram2, Trdn, Trerf1, Trgc3, Trib1, Trim45, Trim47, Trim54, Trim55, Trim62, Trim63, Trim72, Trim8, Trps1, Trpv2,
Tshz1, Tshz2, Tshz3, Tspan12, Tspan33, Tspan7, Tspan8, Tspan9, Ttc24, Ttll11, Ttll7, Ttn, Ttyh2, Tuba4a, Tulp4, Txlnb, Uaca, Uap1l1, Uba7, Ubald1, Ubxn6, Ubxn8, Uckl1, Unc45b, Unc5d,
Use1, Usp32, Usp35, Utp14a, Uts2b, Uts2r, Vash2, Vasn, Vax2, Vcl, Vegfb, Vgll2, Vgll3, Vit, Vldlr, Vmo1, Vps13b, Vps39, Vstm2a, Vstm4, Vwa5b2, Wbp1l, Wdr44, Wdr45, Wdr81,
Wfdc1, Whr1, Wnk4, Wnt10a, Wnt16, Wnt9a, Wrnip1, Xaf1, Xirp1, Xirp2, Xkr4, Xpnpep2, Xpo4, Yipf7, Ypel3, Zbtb18, Zbtb7c, Zc2hc1b, Zc3hav1l, Zcchc24, Zdhhc1, Zdhhc22, Zeb2, Zfpm2, Znfx1,
Znrf2, Zswim8, Zyx

Set: Genes Up-Regulated In Expression In HD60i.4 NSCs From HD Patient Vs NSCs From Healthy Controls GSE37517
Study: GSE37517
